Organism: Homo sapiens
Source: Enrichr library LINCS L1000 Chem Pert Consensus Sigs
Set type: genes differentially expressed after treatment with a drug or compound
Resource: https://maayanlab.cloud/sigcom-lincs/#/Download

Up-regulated or higher (250):
PXMP2, ARNT2, TIAM1, SPOCK1, PLAC8, PXDN, MYH11, XPO7, TPM2, PELI2, KBTBD11, LRP2, PCCA, PROCR, GNG12, ACAT1, KLK5, ECI2, ZBTB18, ABCA8, SLC43A3, GRIA2, AKR1C3, CD93, TFPI,
NECTIN3, CYTL1, SLC75A1, PLPPR1, FRY, PRDX3, FLRT3, ABHD10, ELAC2, COL18A1, DES, NAT1, IGLL1, LIMA1, ARG2, ERAP1, THSD7A, ACSBG1, SLCO3A1, CALML3, CCL21, CHN2, AKR1C1, MCAM, KRT15,
ALDH8A1, IARS2, ACE2, CD40, CAVIN2, SPRR3, CDH16, SLC46A3, KRT5, PCK1, ABCB1, TBL1XR1, AQP3, HSPA1A, GRK5, TGFA, NPTN, CD200, CLCA2, BMP4, NUTF2, CARD10, KLK7, MAG, UGT2A3,
STMN2, HSPB8, SYT1, EEF1A2, SLC2A4RG, CXCL6, DCTN3, UCP2, DEFB1, SLC22A5, NFIB, PIGB, CACNA2D3, DDX10, MRPL49, LRRFIP1, PRRG1, ORC1, APMAP, HS3ST1, REV1, CXCL14, IRAK3, PAK2, SACS,
MYT1L, BCAM, MTCL1, TSPAN8, RIDA, PBLD, ADD3, RHOBTB1, STEAP1B, CASP2, PCLAF, ADIRF, OLFM4, HOXC10, SPATA20, AREG, PLN, SPARC, SPOP, GATM, MAL, TXN, E2F2, PAK1, SLC3A1,
AGT, ERVMER34-1, CRYM, UCHL1, KRT13, MTUS1, RGS5, ERG, IPO13, JPT1, ACSM3, TMSB15A, ECE1, VCAM1, TSPAN5, NR2F2, ME3, HSPA2, SELENOP, AGPAT5, LACTB2, PIGT, NMU, ARHGAP29, CYB5A,
KIAA0930, HMGN3, ACKR1, EIF5A, AQP1, SEMA6A, IL1R1, NRGN, CHSY1, SLC6A15, DNAJB4, SNAP25, PVALB, SLC47A1, DEFA5, HERPUD1, TGFBR3, QDPR, RTN1, SOX12, TIMM17B, ABCC4, HNRNPL, PPP2R2A, SELENBP1,
NEFM, PCCB, ENPEP, NNMT, VSNL1, ATP10D, PRSS3, HOXD1, KCNJ15, AXL, PDLIM4, KRT6A, GALNT14, DNAJA3, ANPEP, TXNDC9, PITRM1, EDRF1, WASF1, TACSTD2, STEAP1, G0S2, ECHDC3, IGFBP2, CTSZ,
BIN1, CA12, GALNT6, FMO1, IMPA2, SLPI, CLCN4, L1CAM, PLAAT3, PDYN, PFKFB3, DNM1L, HBB, EIF5B, KCTD14, HOXC6, AMACR, SLC16A4, PRPF4, ERLIN1, SELENOW, TRIM22, IFRD2, GSTP1, LAMP5,
TNFRSF25, KHDRBS3, F2RL1, PDZK1, ZBTB16, DPP4, ETNK1, JUP, TFPI2, RXYLT1, CIAPIN1, MTA2, MGAM, GLCE, CLEC3B, STT3A, GSTA1, PPP3CA, NPY1R, SLCO4C1, GNAL, FUT8, ASPA, RAPGEF5, FKBP4

Down-regulated or lower (247):
ABCA5, ACOT13, ACP5, ACTA1, ACTN1, ACTR2, ADAM12, ADAT1, AGR2, AKAP9, AKIRIN1, ALDH5A1, ALOX5AP, ANXA5, ANXA6, AP1M2, APBB2, AQP9, ARPC1B, ASNS, ASS1, ATF3, ATF4, ATP2B1, AVPI1,
AZIN1, BCL2A1, BHLHE41, BIRC3, C1QA, C1S, C5AR1, CADM1, CCL20, CCL5, CCR5, CCR7, CD14, CD2, CD247, CD3D, CD52, CD55, CD59, CD6, CD83, CDCA4, CDH1, CDK14, CEBPB,
CEBPG, CHAC1, CHI3L1, CHI3L2, CLDN7, CLDN8, CLEC7A, COBL, COG5, COG7, COL6A3, COPS7A, CP, CPE, CTNND2, CTSK, CXCL10, CXCL13, CXCL9, CXCR4, CYP51A1, DLK1, DMXL2, DNASE2, DSP,
DUSP1, EEF2, EEIG1, EGR2, EIF3M, ELF5, ENO2, ERBB3, ESRP1, ETFB, ETHE1, ETV1, FABP7, FAP, FBLN5, FBN1, FIS1, FST, FTH1, FXYD3, FXYD6, FZD5, GABRP, GALNT12, GATAD1,
GBP1, GNA13, GPM6B, GPRC5A, GPRC5B, GRAMD2B, GZMA, GZMK, HIRA, HMG20B, HMGB2, HPGD, HPS4, ID3, ID4, IDO1, IDS, IER5, IKZF1, IL32, INPP5F, IRS2, ISLR, ITGAV, ITGB2,
ITK, KDELR3, KLF9, KYNU, LBH, LCK, LCP1, LCP2, LEFTY1, LMO4, LPXN, LRRN3, LTBP1, LYZ, MAFF, MAMLD1, MAN1C1, MARF1, MCL1, MLPH, MMP9, MOXD1, MPHOSPH8, MSMO1, MUC5B,
MYBL1, NCKAP1L, NEBL, NEDD9, NFATC3, NMD3, NMRK1, NPIPB3, NR4A3, NRCAM, NUPR1, PACSIN2, PALLD, PDAP1, PDE4DIP, PDE8B, PDGFRA, PDIA3, PEG3, PHLDA1, PJA2, PLA2G7, PLBD1, PLEKHB1, PLPP3,
PODXL, PSAP, PSAT1, PTP4A1, PTPRC, QKI, RAB11FIP1, RAD23B, RASGRP1, RBM3, RBM34, RGCC, RGS1, RHOBTB3, RIPK2, RNASET2, RNPS1, RRP12, RSL1D1, RUNX1, S100P, SAMSN1, SCD, SERINC5, SERPINA3,
SGPP1, SHTN1, SKAP1, SLC25A6, SLC2A10, SLC2A3, SLC6A14, SLIT1, SMC6, SMCO4, SNX10, SNX7, SOD2, SOX10, SPRED2, SQSTM1, SRD5A1, ST6GALNAC2, STC2, STXBP2, TAOK3, TARBP1, TBX2, TFAP2C, TFF1,
TIMP3, TMEM204, TMEM45A, TNFAIP2, TNS3, TPM4, TRAF1, TRAPPC3, TREM1, TRIB2, TRIM29, TRMT2B, TSPAN13, UQCRC2, USP18, UTRN, VEGFA, VNN1, WFDC1, ZNF277, ZNF331, ZNF394

Set: DFCI-LW10
